Organism: Mus musculus
Source: Enrichr library Gene Perturbations from GEO
Set type: genes differentially expressed after knockdown, knockout, mutation or overexpression of the named gene
Resource: http://www.ncbi.nlm.nih.gov/geo/

Up-regulated or higher (225):
Ier2, Smim14, Trappc2l, Nudt7, Ints6l, 6430537I21Rik, Rnd2, Card6, Cd200r4, Ramp3, Fos, Susd6, D11Ertd80e, Tug1, E330018D03RIK, Nrbp1, Tex2, Donson, Zfp36, Isg15, LOC100505088, Bcl2l11, Dctn4, Txndc16, Arrdc3,
Golm1, Rcn3, Ago1, Ifngr1, Fam234a, Lcp1, 0610030E20Rik, Hdc, Ncoa4-ps, Gvin1, E030016H06Rik, Lyl1, Ncoa2, Txnip, Trip6, Atp8b1, Nkiras2, Gps1, Tspoap1, Zrsr2-ps1, Dgat1, Gpr174, Acsl4, Rnf125, Laptm5,
Mir142, Gpx4, A630072M18Rik, AI503316, Dhrs11, Wapl, Zscan26, Ddit4, Ss18l2, Uba7, Spin4, Glod5, Tmod4, Pik3cg, Atp5f1d, Gm9895, Dnajb9, Atp1b2, Atosb, Zfp729a, Prdm1, Plac8, Gpr171, Far2, Cytip,
Ttyh3, Ppp1r15a, E430024C06RIK, B930025B16Rik, Klk1b9, Ampd3, D2Ertd612e, Ears2, Rnf111, A030007N12Rik, Eaf1, Fbxo34, Ceacam1, Anxa9, Fcer1a, Was, Nek6, Trav13-5, Gm13363, Hesx1, Neurl3, Gzmb, Tmem126a, Pik3r3, Ccdc142,
Stk17b, Tent5a, Tnfsf4, Rgs1, Il2rg, A130040M12Rik, 4930422N03Rik, H2al1e, Lamtor3, Samsn1, Icam2, St8sia4, Eeig1, Kbtbd8, AA415398, Tcn2, Kctd21, Gucd1, Tfb2m, Itm2c, Avpi1, Rps6ka1, Redrum, Shox2, Cuedc1,
4933411D12Rik, Gpsm3, Mad2l1bp, A630026N12Rik, Irak2, Grn, Mirlet7d, Vps37a, Ccng2, Macf1, Lrrc8d, Lrrc66, Neat1, Rab44, Tagap1, Btn1a1, Fosl2, Birc2, Dok2, 2310075K07Rik, Gnptg, Gm7536, Ccnb1ip1, A030001D16Rik, Cd200r1,
Irag2, Cpeb4, Selenop, Akr1c13, Gpr65, Ccrl2, AW050198, Chd3, Bltp2, Sag, Ift20, Naip2, Clec4d, Rab27b, Gpr146, Zfp36l1, Skp1, 4930550C14Rik, Tmem181a, Ftl1, Muc1, Ovgp1, Glcci1, 3930401B19Rik, Chst1,
9330151L19Rik, D030002E05Rik, Gm14288, Slc26a2, Stox1, Rai1, Malat1, Gm10501, Ypel3, Fbxo36, 4432414F05Rik, Tnfrsf9, 1200016E24RIK, Vps37b, Sfrp4, Nfkbiz, Tiparp, D18ERTD232E, 1200015M12Rik, Rab11fip1, Atp6v0d1, Rgs18, Evi2b, Svip, Isca1,
Lilrb4a, Tslp, Tmem229b, Sla2, Ctla2a, Lgals8, Tnfrsf18, Dap, Bclaf3, Nr4a2, Pxmp4, Ctla2b, Acod1, Stk25, Ldlrad4, Ulbp1, Tsc22d1, Fbxo33, Nabp1, Wnk1, Snhg26, LOC100504128, D930017J03Rik, Crem, Mest

Down-regulated or lower (374):
1110065P20Rik 3830612M24 4930579G24Rik 9130401M01Rik Aarsd1 Actr3b Adcy7 Adgrg1 Ahcy Akr1c19 Aldh1a1 Alg3 Alkbh8 Amfr Anapc4 Ankrd28 Apaf1 Apmap Arl3 Arl4a Asap2 Atm Atxn3 B230219D22Rik B230337E12Rik
B3gnt9 BB182297 Bbc3 BC010981 Bckdhb Bhlhe40 Bkgd Blmh Bmi1 Bpnt1 Btd Btnl9 C1ra Ca1 Cad Cadm1 Calml4 Casp3 Ccne2 Ccp110 Ccpg1 Cd2ap Cd48 Cdc25c Cdc6
Cdr2 Cep128 Cep170 Ces2g Cfap97 Cfdp1 Chlsn Cks1b Clip1 Cnih4 Cox7a2l Creld2 Crim1 Ctsg Cul4a Cwc22 Cwc27 Cxcl3 Cxcr4 Cyb561 Cyb5r1 Cyrib D17H6S56E-5 Ddx10 Ddx21
Defa24 Dennd2c Dhx29 Dhx40 Dnaaf4 Dnajb11 Dnajb14 Dnajb2 Dpagt1 Dusp10 Dut Dync2i2 E2f3 E2f8 Efnb1 Egr1 Ehd4 Ei24 Eif1ax Eif2s1 Emilin2 Emp3 Endod1 Erap1 Ermap
Espn Esyt2 Etv5 Exosc7 Fam111a Fam149b Fam168b Fam76a Fam98b Far1 Fbxo22 Fbxw7 Fcsk Fgfbp3 Fgl1 Fkbp2 Flt3l Fosb Frmd4a Ftsj3 Fut7 Fyttd1 Galk1 Galnt1 Gar1
Gart Gas2l3 Gata2 Gch1 Gdpd1 Gem Git1 Gm17748 Gm6788 Gm9983 Gnpat Gnpnat1 Gpatch4 Gpm6b Gpt2 Gramd4 Gsdme Gtf2f2 H1f2 H2bc4 Havcr2 Hdac7 Higd1a Hmgn5 Hnrnpd
Hnrnph3 Hs2st1 Hsd17b4 Hspa13 Hspa4l Hsph1 Id1 Ifi27l2a Ifi47 Ifitm3 Ift38 Irag1 Irf2 Isg20 Isg20l2 Jarid2 Junb Kctd9 Kdm1b Kif5b Kiz Klhl42 LOC100504952 Lonrf1 Lrp12
Lrp5 Lrpprc Lrrc8c Lrrcc1 Ltbp1 Ltv1 Lypd6b Map4k1 Map7d1 Mapre2 Mat2b Mboat2 Mbtps2 Metap2 Mex3b Mex3d Mgat5 Mims1 Mllt3 Mmgt1 Mnd1 Mpped2 Mrpl18 Ms4a2 Msh6
Mthfd1l Mthfd2 Mtmr4 Mtmr6 Mtres1 Mylpf Myo18a Nat9 Nbn Ncoa7 Ndc1 Ndufaf1 Nefh Nek4 Nenf Niban2 Nkg7 Nln Nlrc5 Nmnat2 Nolc1 Nop14 Nop16 Nsmce3 Nsun2
Nt5dc2 Nudc Nudcd2 Nudt21 Nup58 Nupr1 Optn Osbpl8 Otud6b P2ry14 Pacsin2 Pals2 Papola Pdp1 Pfdn4 Pfkp Phax Pi4k2b Pik3cb Plek Plek2 Pmm1 Pno1 Podxl Pofut2
Polr1g Polr2c Ppid Ppm1e Prelid3b Prickle3 Prkar2a Prkch Prkcq Prpf40a Prxl2a Psmb10 Psmg1 Psph Ptp4a3 Tns1 Pygl Pym1 Qtrt1 Qtrt2 R3hcc1 Rab11a Rab37 Rassf3 Rbmxl1
Rdh11 Rdx Rhag Rnf11 Rnf149 Rnf168 Rnf2 Rock2 Rp9 Rps6kc1 Rragc Rrp12 Rrp15 Rrs1 Ruvbl1 Rxylt1 Sacs Samd8 Sanbr Sardh Sdad1 Sdhaf1 Sec23b Sema4d Serinc3
Serpinb2 Serpinb9b Serpine2 Setd6 Sgf29 Shcbp1 Siah1b Slc12a2 Slc16a1 Slc22a3 Slc25a16 Slc25a24 Slc35a3 Slc35b1 Slc38a5 Slc39a7 Slc71a2 Slpi Smc5 Smim15 Snhg3 Spn Spns3 Ssb St3gal2
St6galnac4 Stip1 Sub1 Sumf1 Taf4b Tars1 Tars2 Tcf15 Tcf3 Tdg Tesk2 Them6 Tie1 Tmc6 Tnks2 Tomm70a Top1mt Tor3a Trib3 Trip13 Trit1 Tspan14 Tspan4 Ttc7b Txndc5
Txnrd1 Ubtd2 Ufl1 Ufsp2 Uprt Usp6nl Utp15 Vrk2 Vwf Wdr43 Wdr46 Wdsub1 Xylb Ydjc Zbtb12 Zdhhc18 Zdhhc2 Zdhhc24 Zfand1 Zfp428 Znhit1 Znhit6 Sp2 Zswim1

Gene list: Rnf2 KD mouse GSE33659 sample 2201
Study: GSE33659
